Organism: Homo sapiens
Source: Harmonizome dataset Tahoe Therapeutics Tahoe 100M Perturbation Atlas
Set type: drug perturbation
Association: gene-drug perturbation associations by differential expression of gene following drug perturbation
Measurement: gene expression by RNA-seq

Increased expression (100):
- FTH1 (ferritin heavy chain 1)
- IGFBP3 (insulin like growth factor binding protein 3)
- EEF2 (eukaryotic translation elongation factor 2)
- LOC112694756 (uncharaterized LOC112694756)
- MYH9 (myosin heavy chain 9)
- ANXA2 (annexin A2)
- HILPDA (hypoxia inducible lipid droplet associated)
- HSP90AB1 (heat shock protein 90 alpha family class B member 1)
- HSPA5 (heat shock protein family A (Hsp70) member 5)
- FLNB (filamin B)
- EPAS1 (endothelial PAS domain protein 1)
- AHNAK (AHNAK nucleoprotein)
- CAPRIN2 (caprin family member 2)
- MAP1B (microtubule associated protein 1B)
- RAD23B (RAD23 nucleotide excision repair protein B)
- CEP250 (centrosomal protein 250)
- SLC2A3 (solute carrier family 2 member 3)
- FLNA (filamin A)
- SFTPA2 (surfactant protein A2)
- CANX (calnexin)
- HSP90B1 (heat shock protein 90 beta family member 1)
- NDRG1 (N-myc downstream regulated 1)
- PDGFA (platelet derived growth factor subunit A)
- SEC24A (SEC24 homolog A, COPII component)
- KCNMA1 (potassium calcium-activated channel subfamily M alpha 1)
- SYNCRIP (synaptotagmin binding cytoplasmic RNA interacting protein)
- PKM (pyruvate kinase M1/2)
- INSIG1 (insulin induced gene 1)
- IER3 (immediate early response 3)
- AKAP12 (A-kinase anchoring protein 12)
- PLOD2 (procollagen-lysine,2-oxoglutarate 5-dioxygenase 2)
- HMGA2 (high mobility group AT-hook 2)
- GNPDA1 (glucosamine-6-phosphate deaminase 1)
- APLP2 (amyloid beta precursor like protein 2)
- TM4SF1 (transmembrane 4 L six family member 1)
- SEC23A (SEC23 homolog A, COPII component)
- ITGB4 (integrin subunit beta 4)
- SPTBN1 (spectrin beta, non-erythrocytic 1)
- TPM4 (tropomyosin 4)
- IQGAP1 (IQ motif containing GTPase activating protein 1)
- SNX3 (sorting nexin 3)
- BHLHE40 (basic helix-loop-helix family member e40)
- PBX3 (PBX homeobox 3)
- P4HB (prolyl 4-hydroxylase subunit beta)
- BZW1 (basic leucine zipper and W2 domains 1)
- GAPDH (glyceraldehyde-3-phosphate dehydrogenase)
- BASP1 (brain abundant membrane attached signal protein 1)
- HOOK2 (hook microtubule tethering protein 2)
- VPS72 (vacuolar protein sorting 72 homolog)
- ADM (adrenomedullin)
- TMSB10 (thymosin beta 10)
- SCRN1 (secernin 1)
- LPP (LIM domain containing preferred translocation partner in lipoma)
- DNER (delta/notch like EGF repeat containing)
- DGKD (diacylglycerol kinase delta)
- FAM13A (family with sequence similarity 13 member A)
- SEC13 (SEC13 homolog, nuclear pore and COPII component)
- SNRNP200 (small nuclear ribonucleoprotein U5 subunit 200)
- FSCN1 (fascin actin-bundling protein 1)
- SREBF2 (sterol regulatory element binding transcription factor 2)
- RPS4X (ribosomal protein S4 X-linked)
- COPA (coat protein complex I subunit alpha)
- ERO1A (endoplasmic reticulum oxidoreductase 1 alpha)
- FOS (Fos proto-oncogene, AP-1 transcription factor subunit)
- PYGL (glycogen phosphorylase L)
- YBX1 (Y-box binding protein 1)
- HDLBP (high density lipoprotein binding protein)
- STAT3 (signal transducer and activator of transcription 3)
- CCDC47 (coiled-coil domain containing 47)
- RPS6 (ribosomal protein S6)
- NEK6 (NIMA related kinase 6)
- FNDC3B (fibronectin type III domain containing 3B)
- YWHAE (tyrosine 3-monooxygenase/tryptophan 5-monooxygenase activation protein epsilon)
- PJA2 (praja ring finger ubiquitin ligase 2)
- MARCKS (myristoylated alanine rich protein kinase C substrate)
- CALR (calreticulin)
- TMED9 (transmembrane p24 trafficking protein 9)
- SH3GL1 (SH3 domain containing GRB2 like 1, endophilin A2)
- PTPRF (protein tyrosine phosphatase receptor type F)
- ARF4 (ARF GTPase 4)
- DDX6 (DEAD-box helicase 6)
- ESYT2 (extended synaptotagmin 2)
- AFDN (afadin, adherens junction formation factor)
- OPTN (optineurin)
- TMED2 (transmembrane p24 trafficking protein 2)
- CLIC4 (CLIC family member 4)
- SIK3 (SIK family kinase 3)
- EEF1D (eukaryotic translation elongation factor 1 delta)
- NUMA1 (nuclear mitotic apparatus protein 1)
- ANXA1 (annexin A1)
- CNOT2 (CCR4-NOT transcription complex subunit 2)
- INTS13 (integrator complex subunit 13)
- RAP2B (RAP2B, member of RAS oncogene family)
- GPR107 (G protein-coupled receptor 107)
- ACLY (ATP citrate lyase)
- ITPRID2 (ITPR interacting domain containing 2)
- TNIP1 (TNFAIP3 interacting protein 1)
- HBP1 (HMG-box transcription factor 1)
- COPG1 (coat protein complex I subunit gamma 1)
- POTEF (POTE ankyrin domain family member F)

Decreased expression (100):
- SMYD3 (SET and MYND domain containing 3)
- TAF1D (TATA-box binding protein associated factor, RNA polymerase I subunit D)
- RBM39 (RNA binding motif protein 39)
- ANKRD28 (ankyrin repeat domain 28)
- ZC3HAV1 (zinc finger CCCH-type containing, antiviral 1)
- PDE4D (phosphodiesterase 4D)
- UACA (uveal autoantigen with coiled-coil domains and ankyrin repeats)
- ATM (ATM serine/threonine kinase)
- HSP90AA1 (heat shock protein 90 alpha family class A member 1)
- DST (dystonin)
- ANKRD12 (ankyrin repeat domain 12)
- PHF20 (PHD finger protein 20)
- NAP1L1 (nucleosome assembly protein 1 like 1)
- CHD1 (chromodomain helicase DNA binding protein 1)
- CRIM1 (cysteine rich transmembrane BMP regulator 1)
- GOLGA4 (golgin A4)
- IMMP2L (inner mitochondrial membrane peptidase subunit 2)
- TPX2 (TPX2 microtubule nucleation factor)
- CENPF (centromere protein F)
- GBE1 (1,4-alpha-glucan branching enzyme 1)
- BCAS3 (BCAS3 microtubule associated cell migration factor)
- MRE11 (MRE11 double strand break repair nuclease)
- SAMD4A (sterile alpha motif domain containing 4A)
- ERC1 (ELKS/RAB6-interacting/CAST family member 1)
- YAP1 (Yes1 associated transcriptional regulator)
- NIPBL (NIPBL cohesin loading factor)
- USP34 (ubiquitin specific peptidase 34)
- ERBIN (erbb2 interacting protein)
- HNRNPA2B1 (heterogeneous nuclear ribonucleoprotein A2/B1)
- ARL15 (ARF like GTPase 15)
- FBXL7 (F-box and leucine rich repeat protein 7)
- RIGI (RNA sensor RIG-I)
- ANLN (anillin, actin binding protein)
- NUCKS1 (nuclear casein kinase and cyclin dependent kinase substrate 1)
- FBXL17 (F-box and leucine rich repeat protein 17)
- PNISR (PNN interacting serine and arginine rich protein)
- MBD5 (methyl-CpG binding domain protein 5)
- DDX5 (DEAD-box helicase 5)
- DOCK4 (dedicator of cytokinesis 4)
- VPS13C (vacuolar protein sorting 13 homolog C)
- DENND4A (DENN domain containing 4A)
- CENPP (centromere protein P)
- TBC1D5 (TBC1 domain family member 5)
- YBX3 (Y-box binding protein 3)
- NFE2L2 (NFE2 like bZIP transcription factor 2)
- GPHN (gephyrin)
- ZBTB20 (zinc finger and BTB domain containing 20)
- NCEH1 (neutral cholesterol ester hydrolase 1)
- CPNE1 (copine 1)
- MBNL1 (muscleblind like splicing regulator 1)
- MT2A (metallothionein 2A)
- ASPM (assembly factor for spindle microtubules)
- OGA (O-GlcNAcase)
- OSMR (oncostatin M receptor)
- EIF5B (eukaryotic translation initiation factor 5B)
- TXNRD1 (thioredoxin reductase 1)
- CEP350 (centrosomal protein 350)
- TAS2R14 (taste 2 receptor member 14)
- CKAP2 (cytoskeleton associated protein 2)
- WDPCP (WD repeat containing planar cell polarity effector)
- RBMX (RNA binding motif protein X-linked)
- RAD51B (RAD51 paralog B)
- SMC4 (structural maintenance of chromosomes 4)
- PPP6R3 (protein phosphatase 6 regulatory subunit 3)
- CD44 (CD44 molecule (IN blood group))
- RB1CC1 (RB1 inducible coiled-coil 1)
- RDX (radixin)
- CCNH (cyclin H)
- CBFA2T2 (CBFA2/RUNX1 partner transcriptional co-repressor 2)
- TCERG1 (transcription elongation regulator 1)
- PTMA (prothymosin alpha)
- N4BP2L2 (NEDD4 binding protein 2 like 2)
- EXT1 (exostosin glycosyltransferase 1)
- RPLP1 (ribosomal protein lateral stalk subunit P1)
- PUM2 (pumilio RNA binding family member 2)
- ZC3H12B (zinc finger CCCH-type containing 12B)
- MAP4K4 (mitogen-activated protein kinase kinase kinase kinase 4)
- RPL36 (ribosomal protein L36)
- ASXL1 (ASXL transcriptional regulator 1)
- TFRC (transferrin receptor)
- ATG7 (autophagy related 7)
- METTL15 (methyltransferase 15, mitochondrial 12S rRNA N4-cytidine)
- DENND5B (DENN domain containing 5B)
- MAN2A1 (mannosidase alpha class 2A member 1)
- IGF2BP3 (insulin like growth factor 2 mRNA binding protein 3)
- SCAPER (S-phase cyclin A associated protein in the ER)
- ITCH (itchy E3 ubiquitin protein ligase)
- VMP1 (vacuole membrane protein 1)
- TMEM123 (transmembrane protein 123)
- LUC7L3 (LUC7 like 3 pre-mRNA splicing factor)
- SPAG9 (sperm associated antigen 9)
- HNRNPH1 (heterogeneous nuclear ribonucleoprotein H1)
- RABGAP1 (RAB GTPase activating protein 1)
- RSRC2 (arginine and serine rich coiled-coil 2)
- ZFAND3 (zinc finger AN1-type containing 3)
- DSCAM (DS cell adhesion molecule)
- WARS1 (tryptophanyl-tRNA synthetase 1)
- SMURF2 (SMAD specific E3 ubiquitin protein ligase 2)
- VDAC1 (voltage dependent anion channel 1)
- RSRC1 (arginine and serine rich coiled-coil 1)

Gene set: Tirabrutinib (hydrochloride)_SW 1271
Tirabrutinib (hydrochloride) perturbation in SW 1271 cell line (Tahoe Therapeutics)
